Gene list: GSE169155 3 V 0 ACETAMINOPHEN MOUSE
Species: Mus musculus
Database: Enrichr library RummaGEO DrugPerturbations 2025
Study: GSE169155
Set type: genes differentially expressed after treatment with a drug or compound
Resource: https://rummageo.com/

Up-regulated or higher (761):
Ddx50, Abce1, Suco, Atf4, Piga, Sec22b, Rapgef2, Pgd, Pdcd10, Adamts1, Jund, Atf2, Daam2, Supt6, Tax1bp1, Hnrnph2, Cebpd, Ciapin1, Scp2, Mapkapk2, Lsm8, Synj2, Gadd45g, Dusp8, Aff1,
Asb7, Brap, Alas2, Azin1, Mtmr10, HLA-DQA1, Sdad1, Rnps1, Pck1, Gpt2, Ttll8, Mpp7, Srgn, Ccn2, Slc25a33, ZNF623, Hnf4a, Tsc22d2, Gdap2, Fam107a, Sprtn, Ark2n, Mapk6, Rrn3, Gosr2,
Nptx2, Ppargc1a, Klf11, Ppp1r2, Tiparp, Aebp2, Sec23b, Tubb3, Insig2, Tuba1c, Uso1, Gfpt2, Pdilt, Setd1a, Pprc1, Mef2d, Xrn2, Kdelr2, Gclc, Mios, Bmp7, Jam2, Ulk1, Adgrf5, Slc12a2,
SIAH1, Kctd6, Pdp2, Mtfr2, Rybp, Myl9, Slc35a4, Coq10b, Rcan1, Fam222a, Higd1a, Ddx3x, Spata2, C2cd2l, Csrnp1, Cpeb2, Dnajc5, Tns1, Mad1l1, Pdss1, Gsr, Sphk1, Utp18, Ctps1, Abca2,
Ppp2cb, Txndc11, Rell1, Slc30a9, Rabgef1, Scyl3, Scfd1, Simc1, Chac1, Crabp2, Per1, Slc25a22, Mzb1, Dbf4, Errfi1, Il20rb, Uba2, Mast2, Tcea1, Ca14, Skil, Ippk, Nabp1, Thbd, Rabl3,
Jarid2, Wdr43, Cirbp, Gnl2, Gtf2b, Bpnt2, Pgm1, Slc16a10, Lin52, Or5a1, Slc30a1, Adcy1, Slc25a17, Cdkn1a, Calm2, Lhpp, Gmps, Scml4, Rmnd5a, Grhl1, Ppp3r1, Golga5, Acmsd, Slc35e3, Hnrnpd,
Nr1d2, Tubb4b, Nploc4, Wif1, Tex30, Zbtb10, Col13a1, Spen, Eif2ak3, Igfbp1, Gpd2, Scaf8, Mars1, Zbtb21, Sfpq, Nek7, Gsk3b, Wbp1l, Tnk2, Srrm4, Ero1b, Dmxl2, Dhx9, Ppm1d, Shld3,
Btg3, Pcf11, Mknk2, Stx3, Adamts15, Nsmf, Lrrc10b, Gnat1, Rffl, Eif2b3, Gabrb3, Pcsk1, Cyth1, Cnksr3, Insc, Mbd1, Lrrc8c, Dusp1, Fam107b, Snx11, Slc49a4, Btc, Fzr1, Tatdn2, Chic2,
Hsd17b7, Slc2a1, Ankrd33b, Pakap, Tubb2a, fh, Hspb8, Flcn, Mrps31, Pafah1b1, Zfand2a, Nfx1, Pfkfb3, Rhobtb1, Slc25a25, Nrip1, Pitx3, Yrdc, St7l, Pptc7, Ell2, Kcnc3, Hccs, Psme3, Isca1,
Prss55, Usp14, Gdf15, Gjb2, Ciart, Sec61a1, Ass1, Scn4a, Actg1, Arl4a, Tbc1d15, Pdk4, Cdc50a, Mcur1, Slc43a3, Xpnpep1, Hira, Cdc42ep1, Senp2, Phf21b, Ythdc1, Hcar2, Tle4, Ykt6, Hilpda,
Ino80, Atp4a, Epop, Oxr1, Kctd15, H3-3B, Sesn2, Tmem87b, Afg2a, Wnk3, Itfg2, Tmem161b, Tdg, Brip1, Them5, Hspa4, Arhgap23, Golt1b, Plcb4, Usp38, Efhd2, Rrp12, Ptp4a1, Slc25a15, Naa50,
Tob2, Brd2, Rnmt, Ppp1r15a, Slc3a2, Trhde, Wdr37, Vapa, Thumpd1, Rlf, Srsf3, Tat, Cycs, Tubb6, Aass, Fnip1, Gna14, Mtss1, Lrrc59, Ccdc180, Gin1, Rock2, Atosb, Gpcpd1, Chpf2,
Csgalnact2, Kctd5, Blzf1, Slc38a2, Slc1a2, Eea1, Dot1l, Ugp2, Slc20a1, Ccdc86, Pip5k1a, Rmc1, Synpo2l, Morf4l2, Mideas, Osbp, Zbtb35, Baiap2l1, Atg12, Etnk2, Map3k6, CES3, Hip1r, Fam110d, Hspbap1,
Ddx21, Areg, Tacc1, Bdkrb2, Fbxo30, Kpna2, Thrsp, Msi2, Cox18, Slc39a4, Map3k15, Atg13, Tomm20, Arih2, Cep85l, Noc3l, Mybbp1a, Ptpn11, Srrm1, Wac, Poln, Lpin2, Sik3, Zfand5, Ets2,
Ube2g2, Tars1, Rapgef5, Utp15, Serinc3, Exoc5, Lyset, Atp1b1, Nalcn, H6pd, Bpgm, Pno1, Slc19a2, Ints7, Sec13, Map7, Hspa13, Zfp746, Serpina12, Inafm2, Cdk17, C6, Srsf4, Rbm48, Rangap1,
Ube2j1, Hmox1, Spty2d1, Osbpl11, Cidec, Itprip, Apbb3, Fbrsl1, Pear1, Zbtb16, Rnf11, Tns2, Tkfc, Dpf2, Tgfbr1, Trpm2, Larp4, Gtf2f2, Plk3, Fyttd1, Pwp1, Mat2a, Hecw2, Acer2, Ampd1,
Eaf1, Foxk2, Gpat4, Abhd5, Mark3, Sgk1, Hmcn2, Dync1li1, Srxn1, Dnajc27, Plin5, Prpf19, Sema4f, Bcl2l1, Cldn14, Jun, Ppat, Rrp1b, Myo1e, Saxo4, Cldn18, Trpm8, Trp53inp1, Fbxw2, Got1,
B3galt5, Nfkbib, Unc50, ZNF25, Pnpla7, Letm1, Tigar, Zfp655, Hif1a, Pdhx, Rrm2, Mafk, Krr1, Tdo2, Ccnyl1, Nfil3, Fbxo34, Prrg4, Herpud2, Hnrnpdl, Tmed2, Fus, Lurap1l, Crnkl1, Mtch2,
Nup93, Ppp1cb, Sirt1, Herpud1, Garin1a, Ppp1r36, Slc10a2, Sds, Galnt2, Tm7sf2, Sf1, Cyp27a1, Utp14a, Snca, E2f3, Hyou1, Bmp2k, Slc39a14, Hmgb3, Pik3ap1, Trib1, Api5, Mpzl3, L3mbtl2, Atf3,
ZNF777, Atp6v1h, Dnajb9, Grm8, Pi4k2a, Orc2, H1f0, Aasdhppt, Gcnt2, Cntrl, Klf6, Bsdc1, Midn, Ncbp1, Dhx8, Sik1, Slc7a2, Ddx54, Nudt7, Prelid3b, Coq10a, Myo6, Lin7c, Ddx1, Ppp2ca,
Nr4a1, Retreg1, Nt5dc3, Dusp10, Atl2, Nrbf2, P2ry2, Memo1, Mtnr1b, Zc3h12a, Gadd45a, Nr4a3, Paxip1, Noct, Scarb2, Pspc1, Iffo2, Chd1, Tlk2, Frmd6, Akirin1, Peds1, Smad1, Nufip1, Pou3f1,
Abhd17b, Elovl3, Pdhb, Hnrnpab, Glul, Bclaf1, Gnl3, Rab1a, Arcn1, Dhx38, Epb41, Aldob, Colec12, Afg2b, Mtrex, Scrib, Hspa5, Lrrc15, Crem, Dbi, Wdr75, Upp2, Trub2, Qrich1, Bysl,
Sertad2, Eed, Sqstm1, Arl2bp, Mdm2, Tbcel, Pgm3, Cab39, Btg2, Arid5a, Armcx5, Prr5, Cdyl, Ptpn2, Kctd9, Pde12, Ap1ar, Atg9b, Ppp4r2, Zfand4, Vwc2l, Gadd45b, Rnf4, Efcab8, Zfp1,
Ikbkg, Spryd7, Tank, Golph3, Glyr1, Nol6, Nol8, Cbs, Plaa, Ctdp1, Itpa, Btf3l4, Manf, Foxo1, Tas1r2, Dusp4, Hspa14, Rap1b, Tnfrsf1b, Txnip, Ttc7b, Wnt6, Rc3h1, Polr1e, Adarb1,
Asf1a, Arf6, Psmd14, Wdr26, Gpbp1l1, Cript, Rhou, Nle1, Usp53, Ercc5, Ltv1, Rsl1d1, Grm6, Myc, Pik3r3, Rraga, Lrrc58, Tekt4, Glp2r, Dynlt4, Nr1d1, Serpine2, Smg5, Grid2ip, Btbd19,
Nmd3, H3c13, Cs, Adgrf1, Abcf2, Pelo, Rnf103, Becn1, Lemd3, Tasp1, Pwwp3b, Il1r2, Copg1, Slc25a47, Wsb2, Unc45a, Slc16a6, Atp6v0a1, Lifr, Etf1, Impact, Kpna1, Thoc5, Rab6a, Snd1,
Kansl2, Tmed7, Tmx4, Btaf1, Ywhaz, Desi2, Slc35b1, Ufm1, Map6, Uba5, Nup50, Apbb2, Rrs1, Lpin1, Stam, Il12rb1, Ube2b, Tanc2, Eci2, Ppp4r1, Luzp1, Elk1, Alkbh5, Trmt61a, Arhgap32,
Plin4, Ppil4, Zfp36, Eif4e, CYP2F1, Ackr3, G6pc1, Scfd2, Ypel5, Metap1, Pcna, Aff4, Plscr5, Alkbh1, Pygl, Kdm4a, Ssr1, Rcl1, Sbf1, Aste1, Mapk4, Rnd3, Tnfrsf12a, Ube2d3, Phospho1,
Acacb, Uck1, Taf7, Ddit4, Rassf3, Crcp, Shb, Aars1, Prdm4, Arf4, Ptgfr, Meox1, Fgfr1, Hdc, Foxo3, Pim3, Ifrd1, Lipg, Grb10, Pcmt1, Mob1b, Fosb, Cyp7b1, Bpifc, Nos3,
Ttn, Traf6, Lypd6b, Rars1, Timp3, Cebpb, Atg2a, Pi4k2b, Mocs1, Tsr1, Tmem243, Cyp1a1, Hapstr1, Txnrd1, Efr3b, Yod1, Bcl2l11, Taf4b, Ppp2r2a, Tektip1, Bhlhe40, Ube2q2, Srpra, Tbrg4, Rel,
Maff, Slc25a51, Mfsd2a, Clip2, Dcaf13, Plekha3, Zc3h12c, Usp39, Serpina9, Col12a1, Gorasp2

Down-regulated or lower (458):
Pold3, Nipal1, Nudt16l1, Pld1, Men1, Prss53, Ccl24, Cxcl12, Slc49a3, Nfe2l1, Plpp5, Acss1, S1pr2, Nr1i3, Fmo2, Neu2, Chac2, Dusp12, Arap1, Rps6ka1, Bid, Zfp385a, Dpf1, Lrrc31, Frs3,
Pold1, Nrn1, Gna15, Plxdc2, Ccdc61, Ttpa, Ak4, Ttll9, Nelfb, Igfals, Hdgfl1, Afp, Ralgps2, Mex3a, Atp13a2, Mindy4, Pbx1, Dmkn, Mnmip1, Fam89a, Mecom, Rassf7, Ceacam20, Fermt1, Tmem175,
Zmat1, Nampt, Pck2, Xylt2, Tmem53, Itga5, Ncam1, Brme1, Wdr86, Phf1, Amph, Ssbp3, Gzf1, Lrtm2, Tmem80, Phldb3, Hsd17b10, Col22a1, Cd63, Fxyd1, Marf1, Slc16a12, Pdgfrb, Gldn, Cbr1,
Prkab1, Tspan4, Pde4c, Osbpl7, Tmem179b, Tnfaip2, Hjv, Rdx, Zfp467, Zfp524, Ttf1, Cdkn2d, Gtf2i, Asrgl1, Cep19, Cldn1, Thap2, Ocln, Bnipl, Acad10, Apoa5, Vezt, Gemin8, Cux2, Mpp1,
Pon1, Tmem35b, Grb7, Limd2, Plxna2, Sall1, Rad51b, Zbtb12, Ank2, Mgst3, Lpp, Agpat1, Dhrs3, Fam234b, Zfp28, Mfge8, Alcam, Tbx3, Cenpm, Anpep, ADH1C, Pla2g15, Ly6d, Traf5, Exo5,
Prr36, Ccr2, Bank1, Pwwp3a, Rpusd4, Banp, Bad, Scaper, Flot1, Cp, Alb, Sox12, Pced1b, Clmp, Kcna2, Rad51d, Rnf152, Unc13a, Hgfac, Zfp316, Fbxl7, Rmnd1, Marcksl1, Xrcc1, Tenm4,
Trim24, Slc17a8, Neurl1a, Inhba, Notum, Tmem39b, Csk, Pik3c2b, Trim65, Hmgcs2, Repin1, Cxcl16, Zbtb40, B4galnt1, H3c13, Klhl31, Fndc10, Rbp1, Lin7a, Kcng2, Rad50, Cdk6, Tmsb4x, Pcp4l1, Nfic,
Atf5, Taok3, Vpreb1a, Maml2, Nol3, Ro60, Sox8, Samd5, Atoh8, Gipc2, Wwc1, Cpsf4l, Nodal, Zfyve1, Kng1, Capsl, Tk1, Terf1, Dcaf17, Slc29a1, Xkr8, Rab29, Sqor, Eid1, Dpys,
Pdxp, Dnajc28, Hexa, Snx21, Mfap2, Alg10, Atp6v0d2, Miox, Prkd3, Ctsc, Cyp7a1, Chmp4c, Hsf4, Rgl3, Pld3, Hs1bp3, Kank2, ZNF395, Cish, Fyb1, Ehd2, Tbkbp1, Cda, Mroh2a, Irf5,
Serpinf2, Stard5, Rab3a, Acy1, Fndc7, Hacd4, Phyhip, Rab3il1, Snx33, Rtn4rl1, Cfap410, Ngef, Per3, Lrrc51, Lingo4, Pheta1, Erbb3, Aif1, Icos, Deptor, Adamts7, Cd44, Socs2, Pold4, Wrnip1,
Pde6d, Sord, Lipt1, Cdh17, Treh, Ncbp2, Niban2, Tmsb10, Asb18, Mterf4, Arhgef19, Sh2d4a, Tnfaip8l1, Chst12, Tmem150c, Tmem184a, Mdga1, Pbx2, Lmln, Pcdhga4, Slc18b1, Ccnd2, Senp8, Pycr3, Abcd2,
Slc16a7, Kyat1, Slc39a2, Or6s1, Asap3, Maz, Lrrc3, Gypc, Hacl1, Plpp2, Erg28, Atpsckmt, Cx3cr1, Kyat3, Osbpl3, Sult1a1, Itgb5, Rarg, Neurl3, Fbxl8, Ctsd, Tmem221, Mov10, Faap20, Rnaseh2b,
Det1, Ciita, Nthl1, Pdzd7, Slc27a1, Crb3, Cry1, St3gal2, Mettl17, Padi3, Cldn3, Ckb, Madd, Ccr3, Zfp41, Dbndd2, Plxnb1, Fzd2, Rnf34, Nicn1, Paqr7, Tgm1, Cyp17a1, Caln1, Cradd,
Ttc23, Gfra2, Naglu, Ms4a7, Npepps, Pigv, Trmt1l, Camkk2, Pgm2l1, Sytl1, Reep6, Camk2n1, Cyb5d2, Plekhg6, Ing4, Ssc4d, Angptl3, Apoc2, Slc16a5, Igsf8, Sptbn2, Cacna1f, Cnot12, Crat, Srgap2,
Fancc, Fmo3, Gpr157, Tsc22d3, Zfp239, Tm6sf2, Chd4, Pdia5, Aifm2, Naprt, Slc38a7, Ggact, Cdc14b, Zer1, Flii, Tsc22d4, Tmtc4, Izumo4, Rwdd3, Twnk, Btnl9, Adra2b, Zswim9, Mid1ip1, Llgl2,
Srebf2, Smc2, Pgbd1, Zfp512, Pvrig, Prmt2, Fmo1, Brca2, Bcorl1, Bcat2, Mtrfr, Apoa4, Apcs, Ptgr1, Tmem179, Pde4a, Usp21, Reep4, Tmem237, Tmco6, Epor, Fdft1, Cks2, Rasl10b, Rufy4,
Btbd2, Esr1, Wnt5b, Il18bp, Nfib, Gal3st1, Lpar4, ZNF3, Skida1, H2ac25, B4galt5, Syt11, Dnase1, Tmem126b, Trim56, Dclre1a, Inf2, Ihh, N4bp3, Hdac6, Kctd11, Hrg, Six3, Slc6a4, Ppm1k,
Dixdc1, Bex2, Rorc, Pclaf, Ggt6, Rdh5, Nmrk1, Smpd3, Aqp11, Mia3, Dclk3, Marveld1, Wdr81, Afm, Sirpa, Rnf135, Fahd1, Sox4, Gatd1, Zpbp2, Msx2, Plxnb2, Mtfp1, Spata3, Acp2,
Pomk, Ildr2, Parp16, Homer2, Sh3yl1, Smarcd2, Mob3a, Prlr
